Set: RMC-6236_SK-MEL-2
Species: Homo sapiens
Database: Harmonizome dataset Tahoe Therapeutics Tahoe 100M Perturbation Atlas
Description: RMC-6236 perturbation in SK-MEL-2 cell line (Tahoe Therapeutics)
Set type: drug perturbation
Association: gene-drug perturbation associations by differential expression of gene following drug perturbation
Measurement: gene expression by RNA-seq

Increased expression (100):
- FMN1 (formin 1)
- IMMP2L (inner mitochondrial membrane peptidase subunit 2)
- HSP90AA1 (heat shock protein 90 alpha family class A member 1)
- HSP90AB1 (heat shock protein 90 alpha family class B member 1)
- SFTPA2 (surfactant protein A2)
- CTNNA1 (catenin alpha 1)
- SPTBN1 (spectrin beta, non-erythrocytic 1)
- AKAP12 (A-kinase anchoring protein 12)
- FRMD4A (FERM domain containing 4A)
- ANKRD1 (ankyrin repeat domain 1)
- IGFBP3 (insulin like growth factor binding protein 3)
- DST (dystonin)
- NPM1 (nucleophosmin 1)
- STAT1 (signal transducer and activator of transcription 1)
- RUNX1 (RUNX family transcription factor 1)
- PARP14 (poly(ADP-ribose) polymerase family member 14)
- RNF213 (ring finger protein 213)
- KDM3A (lysine demethylase 3A)
- DDX5 (DEAD-box helicase 5)
- FLNA (filamin A)
- ST13 (ST13 Hsp70 interacting protein)
- SP100 (SP100 nuclear body protein)
- SERPINE2 (serpin family E member 2)
- GBE1 (1,4-alpha-glucan branching enzyme 1)
- SOX6 (SRY-box transcription factor 6)
- AHNAK (AHNAK nucleoprotein)
- MYH9 (myosin heavy chain 9)
- ZBTB20 (zinc finger and BTB domain containing 20)
- SOX10 (SRY-box transcription factor 10)
- HDAC9 (histone deacetylase 9)
- IFI44L (interferon induced protein 44 like)
- MACF1 (microtubule actin crosslinking factor 1)
- EEF2 (eukaryotic translation elongation factor 2)
- CANX (calnexin)
- SQSTM1 (sequestosome 1)
- FMNL2 (formin like 2)
- XRCC6 (X-ray repair cross complementing 6)
- TRIP12 (thyroid hormone receptor interactor 12)
- HSPA8 (heat shock protein family A (Hsp70) member 8)
- ST3GAL6 (ST3 beta-galactoside alpha-2,3-sialyltransferase 6)
- LSAMP (limbic system associated membrane protein)
- GOLGB1 (golgin B1)
- NAV2 (neuron navigator 2)
- SPAG9 (sperm associated antigen 9)
- HNRNPU (heterogeneous nuclear ribonucleoprotein U)
- CSDE1 (cold shock domain containing E1)
- ZEB2 (zinc finger E-box binding homeobox 2)
- MACROD2 (mono-ADP ribosylhydrolase 2)
- MELTF (melanotransferrin)
- OGA (O-GlcNAcase)
- ARRDC3 (arrestin domain containing 3)
- KIF5B (kinesin family member 5B)
- NRG3 (neuregulin 3)
- LOC102724023 (glutamine amidotransferase class 1 domain containing 3B)
- ZNF608 (zinc finger protein 608)
- DNAJA1 (DnaJ heat shock protein family (Hsp40) member A1)
- HIVEP2 (HIVEP zinc finger 2)
- B2M (beta-2-microglobulin)
- BACE2 (beta-secretase 2)
- PLSCR1 (phospholipid scramblase 1)
- SON (SON DNA and RNA binding protein)
- NAMPT (nicotinamide phosphoribosyltransferase)
- PRRC2C (proline rich coiled-coil 2C)
- NAP1L1 (nucleosome assembly protein 1 like 1)
- SRRM2 (serine/arginine repetitive matrix 2)
- ADAR (adenosine deaminase RNA specific)
- IFI16 (interferon gamma inducible protein 16)
- PTPRM (protein tyrosine phosphatase receptor type M)
- ANKRD28 (ankyrin repeat domain 28)
- OSBPL10 (oxysterol binding protein like 10)
- IFIT3 (interferon induced protein with tetratricopeptide repeats 3)
- YWHAG (tyrosine 3-monooxygenase/tryptophan 5-monooxygenase activation protein gamma)
- RRBP1 (ribosome binding protein 1)
- CHD1 (chromodomain helicase DNA binding protein 1)
- MAN1A2 (mannosidase alpha class 1A member 2)
- UBR4 (ubiquitin protein ligase E3 component n-recognin 4)
- MDGA2 (MAM domain containing glycosylphosphatidylinositol anchor 2)
- TAF7 (TATA-box binding protein associated factor 7)
- KTN1 (kinectin 1)
- ANXA2 (annexin A2)
- SIPA1L1 (signal induced proliferation associated 1 like 1)
- MKI67 (marker of proliferation Ki-67)
- PLOD2 (procollagen-lysine,2-oxoglutarate 5-dioxygenase 2)
- PPP1R15A (protein phosphatase 1 regulatory subunit 15A)
- IGF2BP2 (insulin like growth factor 2 mRNA binding protein 2)
- NR3C1 (nuclear receptor subfamily 3 group C member 1)
- PLEKHA4 (pleckstrin homology domain containing A4)
- QKI (QKI, KH domain containing RNA binding)
- NFE2L2 (NFE2 like bZIP transcription factor 2)
- LAMP2 (lysosome associated membrane protein 2)
- ABTB2 (ankyrin repeat and BTB domain containing 2)
- CRYBG3 (crystallin beta-gamma domain containing 3)
- EXOC4 (exocyst complex component 4)
- CD59 (CD59 molecule (CD59 blood group))
- DNAJC5 (DnaJ heat shock protein family (Hsp40) member C5)
- ELL2 (elongation factor for RNA polymerase II 2)
- HNRNPA1 (heterogeneous nuclear ribonucleoprotein A1)
- TRIO (trio Rho guanine nucleotide exchange factor)
- SAMD9 (sterile alpha motif domain containing 9)
- CD164 (CD164 molecule)

Decreased expression (100):
GAPDH, FN1, VIM, NLGN1, MT2A, POTEF, SERPINA3, PHLDA1, ACTG1, TMSB10, RPS6, PABPC1, FTL, SREBF2, RPLP1, S100A9, CHST11, PTMA, RPS23, CDH13, HMGA1, PKM, RPS21, RPLP2, TUBA1B,
CTSD, P4HB, S100A6, CHCHD2, RPL38, RPS24, MAP1LC3B, TNNC1, RPL35A, TIMP2, ITGB3, RPS11, RPL32, PGK1, RPS29, RPL23, RPL36A, TUBB, S100A10, RPS15, CCND1, PFN1, RPL19, ERO1A, RPL28,
ATP1B3, RPS19, MMP12, RPL34, RPS5, PFKFB4, GNAS, KPNB1, RPL27A, PDIA3, TIMP3, MT1X, NHSL1, HIBADH, RPS13, KHDRBS1, ASTN2, CD63, NOTCH2, BSG, RTN4, KCNQ5, SNU13, CBX3, ACTN4,
TPM4, ROBO2, RPS14, SBF2, RPS10, TAPBP, ZMYND8, ZNF207, RPLP0, RPS16, AGAP1, FOSL1, CYB5R3, DYNLRB1, RBMX, VDAC1, PDCD10, LOC112694756, PDE4D, TEAD1, MAML3, LDHB, TAOK1, AGPAT5, ATF7IP
